Organism: Homo sapiens
Source: Harmonizome dataset Tahoe Therapeutics Tahoe 100M Perturbation Atlas
Set type: drug perturbation
Association: gene-drug perturbation associations by differential expression of gene following drug perturbation
Measurement: gene expression by RNA-seq

Increased expression (100):
P4HA1, HSP90B1, B2M, P4HB, CALU, GBE1, CANX, COL6A3, HSP90AB1, IGFBP3, HDAC9, STC1, ZC3HAV1, PABPC1, TTC3, ZCCHC7, LOX, FNIP1, HSPA5, COPA, SLC2A3, SEC23A, HSPA9, FAM13A, COPB1,
SLC2A1, BACE2, SRP54, HNRNPA1, BNIP3L, SEC31A, OGA, PCBP2, HERPUD1, SDC4, ENO2, NPM1, FXR1, EEF1A1, ACTG1, RARS1, ZNF638, MMP12, TNKS, COL5A1, LDHA, PRKRIP1, MDM2, TXNIP, RABGEF1,
GFPT1, PDXDC1, ZNF841, FN1, ZNF146, GOLGA2, RAB7A, SERPINE1, POM121, EIF4B, DTNA, UBA6, HELZ, ACBD3, WDR45B, SEC24A, UBR2, SNX13, PPP1R15A, MAP2K1, TMF1, LUC7L3, UBE2R2, LIMCH1, ARIH1,
RBPJ, SEC24D, SQSTM1, POFUT4, LOXL2, MAST4, VMP1, ZNF160, AP1G1, EYA1, RNMT, ZKSCAN1, DYNC1H1, ARHGAP5, MYH9, DOCK5, ETS1, HOOK2, LRPPRC, NUP58, GIGYF2, TMED2, EGFR, GLS2, EIF2AK3

Decreased expression (100):
- FTL (ferritin light chain)
- SLC7A11 (solute carrier family 7 member 11)
- TMSB10 (thymosin beta 10)
- NALF1 (NALCN channel auxiliary factor 1)
- GLIS3 (GLIS family zinc finger 3)
- MAP1B (microtubule associated protein 1B)
- RPLP1 (ribosomal protein lateral stalk subunit P1)
- FNDC3B (fibronectin type III domain containing 3B)
- OSMR (oncostatin M receptor)
- ANKRD11 (ankyrin repeat domain 11)
- TXNRD1 (thioredoxin reductase 1)
- GAPDH (glyceraldehyde-3-phosphate dehydrogenase)
- RPS8 (ribosomal protein S8)
- PDE4D (phosphodiesterase 4D)
- NAMPT (nicotinamide phosphoribosyltransferase)
- RPL28 (ribosomal protein L28)
- CD44 (CD44 molecule (IN blood group))
- TGFBI (transforming growth factor beta induced)
- TAX1BP1 (Tax1 binding protein 1)
- NLGN1 (neuroligin 1)
- RPL35A (ribosomal protein L35a)
- SMAD3 (SMAD family member 3)
- SEMA3A (semaphorin 3A)
- TUBB (tubulin beta class I)
- RPL36 (ribosomal protein L36)
- GARS1 (glycyl-tRNA synthetase 1)
- HSP90AA1 (heat shock protein 90 alpha family class A member 1)
- RPL37A (ribosomal protein L37a)
- STK17A (serine/threonine kinase 17a)
- SLC38A2 (solute carrier family 38 member 2)
- RPLP2 (ribosomal protein lateral stalk subunit P2)
- RPL23 (ribosomal protein L23)
- DST (dystonin)
- AHR (aryl hydrocarbon receptor)
- RPL34 (ribosomal protein L34)
- CXCL8 (C-X-C motif chemokine ligand 8)
- RPS19 (ribosomal protein S19)
- TNS3 (tensin 3)
- ACTN4 (actinin alpha 4)
- FLNA (filamin A)
- RPL19 (ribosomal protein L19)
- RTN4 (reticulon 4)
- RPS24 (ribosomal protein S24)
- IL6ST (interleukin 6 cytokine family signal transducer)
- RPS6 (ribosomal protein S6)
- RACK1 (receptor for activated C kinase 1)
- ANXA2 (annexin A2)
- LYPD6B (LY6/PLAUR domain containing 6B)
- PHF14 (PHD finger protein 14)
- MCTP2 (multiple C2 and transmembrane domain containing 2)
- RPL12 (ribosomal protein L12)
- IMMP2L (inner mitochondrial membrane peptidase subunit 2)
- VCL (vinculin)
- PTPRJ (protein tyrosine phosphatase receptor type J)
- RPS29 (ribosomal protein S29)
- RPL9 (ribosomal protein L9)
- ZBTB20 (zinc finger and BTB domain containing 20)
- HIBADH (3-hydroxyisobutyrate dehydrogenase)
- TPT1 (tumor protein, translationally-controlled 1)
- PALLD (palladin, cytoskeletal associated protein)
- RBMS1 (RNA binding motif single stranded interacting protein 1)
- ATRX (ATRX chromatin remodeler)
- S100A10 (S100 calcium binding protein A10)
- YBX1 (Y-box binding protein 1)
- FTH1 (ferritin heavy chain 1)
- ECE1 (endothelin converting enzyme 1)
- RPL27A (ribosomal protein L27a)
- ELMO1 (engulfment and cell motility 1)
- GNAS (GNAS complex locus)
- NCOA7 (nuclear receptor coactivator 7)
- FBXL17 (F-box and leucine rich repeat protein 17)
- HNRNPA2B1 (heterogeneous nuclear ribonucleoprotein A2/B1)
- FUS (FUS DNA/RNA binding protein)
- ZFAND3 (zinc finger AN1-type containing 3)
- S100A6 (S100 calcium binding protein A6)
- HMGB1 (high mobility group box 1)
- MICAL2 (microtubule associated monooxygenase, calponin and LIM domain containing 2)
- RPL38 (ribosomal protein L38)
- PTPN12 (protein tyrosine phosphatase non-receptor type 12)
- ASPH (aspartate beta-hydroxylase)
- DCBLD2 (discoidin, CUB and LCCL domain containing 2)
- RPS21 (ribosomal protein S21)
- SIPA1L1 (signal induced proliferation associated 1 like 1)
- NFE2L2 (NFE2 like bZIP transcription factor 2)
- MARCKS (myristoylated alanine rich protein kinase C substrate)
- ITGA2 (integrin subunit alpha 2)
- PARP14 (poly(ADP-ribose) polymerase family member 14)
- RPL7 (ribosomal protein L7)
- RPS20 (ribosomal protein S20)
- ITGA3 (integrin subunit alpha 3)
- NAV1 (neuron navigator 1)
- SLC38A1 (solute carrier family 38 member 1)
- TUSC3 (tumor suppressor candidate 3)
- RHOBTB3 (Rho related BTB domain containing 3)
- PTCHD4 (patched domain containing 4)
- LPP (LIM domain containing preferred translocation partner in lipoma)
- FAF1 (Fas associated factor 1)
- NF1 (neurofibromin 1)
- PTK2 (protein tyrosine kinase 2)
- GADD45A (growth arrest and DNA damage inducible alpha)

Set: Fedratinib (hydrochloride hydrate)_H4
Fedratinib (hydrochloride hydrate) perturbation in H4 cell line (Tahoe Therapeutics)
